GSE169617 1 V 2 AZACITIDINE HUMAN
Homo sapiens, Enrichr library RummaGEO DrugPerturbations 2025

Study: GSE169617
Set type: genes differentially expressed after treatment with a drug or compound
Resource: https://rummageo.com/

Up-regulated or higher (782):
BRSK2, AP5Z1, GPR4, NAGS, MCAM, FHOD1, RTN4RL2, MYH16, PECAM1, SPCS3, CLDN14, ANK2, CARD6, CMTM3, STX1A, LACTB, CEACAM21, IL4R, PITPNC1, EVA1C, USP17L7, IL6, CA13, ZEB1, RTN4,
ZNF528, GASK1B, EMP1, SCARF2, TXLNA, PTPRH, MAGEA12, SMPDL3A, CD68, B4GALT6, TACR1, MMP14, GRAMD1B, PDPR, SRPX2, ERAP2, OSGIN1, BCL7B, C12orf42, ZNF215, SPRED3, FXYD5, GNG11, CDC42EP3, FBLIM1,
ATP8B2, RGS4, FAM131B, CLEC1A, JAK1, BUD23, TRIM6-TRIM34, PCDHGB3, RIN1, TNIK, TFR2, ZC4H2, MAST4, DEAF1, RBL1, NLRP14, SP100, TMEM158, ID3, OSMR, NID1, INHBA, STEAP3, CAPN2, ICAM2,
KCNC4, MARCHF3, FER1L6, EHD2, LTBP3, DRC11L, PGM2L1, CALHM5, LHX3, FRMD8, LEF1, SMAD1, PPM1L, SATB2, BEST3, CALCRL, GPATCH11, PXMP2, FRMD6, ETV4, GNB4, CNIH3, NR2F1, PTPN22, DPY19L1,
IGF2, UAP1, NEIL2, CEP135, MYCT1, FRY, PLD2, TIE1, SFXN3, CMIP, PEAK1, ADTRP, METAP1, PRSS51, HYI, SH3TC1, SPINK7, PRSS23, SLCO4A1, MYPN, TRABD2A, CHMP7, SPRY4, CAV2, DAB2,
PM20D1, ELFN1, LIMK1, CPNE5, KLHL4, FAM107B, HECW2, ANGPTL4, DUSP6, SERPINB2, ERG, CEACAM20, TANGO6, F2RL1, NKAPL, NEFM, TCAF2, SLC9A5, SYDE1, INTS15, THBD, GIMAP6, KCNH4, CCDC85B, NOL9,
CNRIP1, BTBD19, DOCK4, IL1A, GTF2H2, ARHGAP31, SCAMP5, FSD1, SEMA6B, EBNA1BP2, ACOT7, UCN, LURAP1L, NRG2, ACOX2, PHLDA2, OAS2, DYRK3, FBF1, GPR142, COL17A1, DZIP1L, HELZ2, C16orf46, CFH,
RAP2B, PDE3B, PCDHGA5, IL27RA, CASP12, SMAGP, CSF2, LYVE1, CEP126, TSHZ3, FEV, BMERB1, EML6, PALM2AKAP2, RFLNB, PCDHGA6, SPDYC, CDCP1, ZGRF1, IGSF1, CASP1, MAFF, C2orf66, FKBP1A, OSCAR,
GIMAP2, HPDL, HCN2, SUSD5, NR5A2, RINL, CCDC178, IL36G, TRIM5, ITGA5, RBM44, NMT2, ECE1, CENPH, TMEM248, MALL, MCOLN2, MPZL2, ARSJ, TLL1, MLKL, LY6K, PHLDA1, ORAI1, SMURF2,
C3AR1, IFNE, TUBB6, CAVIN3, NMNAT2, ERI1, TNFRSF25, LUZP1, SMTN, RIPOR1, SLC25A22, DNMBP, SPARC, TNFRSF10D, MDFIC2, SLC16A3, DHH, SP140L, KCTD12, PRICKLE1, BCAR3, ELMOD1, TMEM64, ST6GALNAC4, CCDC184,
FAM43A, MYOZ2, CLEC12B, EHD1, ADAMTSL1, RCC1L, DSEL, ESM1, SLC45A1, SNRK, DYNLT4, TM4SF1, TBC1D4, JUN, USP17L1, SAMD5, ITPKB, GNAI2, CD5L, TNFRSF10A, TAFA3, TINAG, SCARF1, SFR1, RAB11FIP5,
PLEKHG5, PYGB, SLC20A1, CACNG8, MYEOV, AFAP1L1, MYSM1, SLC29A1, RFTN1, CLEC4A, LIX1L, APLN, PCDHGA1, HLA-DRB5, KRT15, ECSCR, EOMES, KLF6, HIP1, MAP4K2, TNFRSF19, SNPH, OR9Q2, FGF1, ATP1A3,
SLC38A5, BRCA2, FRMD4A, PGAP4, NCR3LG1, EMP3, FBXO43, NRROS, TBC1D8, MAPRE2, PLXNA2, RAB31, DCLK2, KCNH8, IRAK2, POLR3D, MERTK, STEAP1B, SLC2A3, RFC2, MYO10, TTLL7, BCAR1, ADGRG4, CUBN,
HAPLN2, BCAN, AAK1, CREB3L1, SYTL4, GPR37, SHOX2, ETV1, ADM, TLR1, PHF14, ROBO3, MYH15, RNF19B, PPY, PRUNE2, CD44, SERPIND1, ACVRL1, RFWD3, CLEC9A, TRIM49B, NCOR2, CD40, POLR3G,
ITGA10, IRF7, STEAP1, MPP4, TXNRD2, ASB15, GJA1, TMEM39B, NAV1, THSD1, ZNF684, ARAP3, PNPT1, PTCD2, TMEM156, LAMB4, LLGL1, LRFN5, STARD9, MARCHF4, LPIN1, FOXC2, SOX7, FEZ2, CDK17,
DPYSL2, TGFB1, TMEM82, CRAT, FLNC, UTP25, ARHGAP24, ANKRD18B, ITPRID2, WWTR1, AOX1, CACNG7, PPM1F, FKBP14, CLEC1B, PPP1R18, FLII, CDK14, ESCO2, EID3, ABL2, GPRIN1, CDH20, IFFO2, MEX3B,
TSPAN5, TMEM44, FZD4, RICTOR, PLAUR, TIMP1, SF3A3, NFAT5, RTN1, DIRAS1, EML3, CASS4, TNIP3, C13orf46, TUBB2A, PGAP1, TAS2R42, NAP1L5, ABCA10, PLPPR3, GPAT3, CFAP144, FSCN3, CCDC88A, PLBD1,
HMOX1, ENG, CSAG1, KDR, ANGPT2, PLEKHN1, GOLGA7B, RASA3, VEGFC, ACTL8, LOXL2, PCDHGB2, VSIG2, PRDM8, DYSF, IGF2BP3, CARD16, MYCBPAP, COL27A1, TECPR1, CDC42EP2, SLC12A6, SWAP70, SHISA3, OSBPL5,
CD93, CARD8, CYCS, SEC24D, NBPF15, GIMAP1, MRC2, POM121, HLA-E, PRB2, GLYCTK, TMEM35A, BDNF, ZNF114, NFE2L3, FAM124B, C2CD4C, ZNF513, SPTBN1, BCAP29, VEPH1, FSCN1, CCNH, LMO2, ESAM,
LAMB1, KIRREL2, ROBO4, CYP27B1, SLC25A23, CAPRIN2, CACNG6, CDC14A, ZNF521, GTF2H2C_2, ANKDD1B, LAPTM5, DLL4, SLAMF6, BATF2, GIMAP8, SMAD9, SHC2, BFSP1, UQCRH, FAM90A20, GPR176, FOXD1, ADORA2B, MAFK,
SNCG, NAV3, USP53, MTMR9, CNTNAP1, ENTPD1, SLC25A45, EPHA2, AXL, SPRED2, SERPINB8, HBEGF, NHSL2, CCDC85A, EEF1A2, MARCKSL1, BLID, WSB1, PDE2A, CITED4, SPRY2, ARHGEF28, GIMAP4, PCDHGA8, DPF3,
STEAP2, TNFRSF10B, GRK5, SDCBP2, PRKCA, RELL1, TUBB3, JAML, HAPLN1, TCF7L2, GGT5, DMRTC2, NBPF10, SPAAR, VIM, KLF2, MPZL3, POGLUT3, SPTBN5, ITGA2, SRGAP2, FBXO41, MMRN2, PROCR, CCAR2,
HES7, PGGHG, SAXO1, RNASE7, TNFAIP8, INPP5F, ARHGAP18, TM4SF18, CPNE8, JAM3, KRT32, DHFR, DUSP7, UNC13A, EFHD2, PGF, PNMA2, S1PR1, CORO7-PAM16, C8orf58, GPSM3, ZNF107, FLT1, MACF1, BAG3,
YPEL2, GTF2H2C, SHC1, ZYX, RSAD1, GATA3, NCEH1, MAPK11, GSDMC, SPATA20, VGF, ZSCAN5B, YES1, TEK, STING1, FGF5, CHN1, BMP6, CSF2RB, PROS1, MOCS2, ADCY8, MAP1LC3A, NBPF20, DDR2,
IAH1, ZNF365, TEX14, SLC9B2, APOBEC3C, CCND1, TRIM46, NOVA2, MAML3, ADAMTS19, THY1, IFI16, F2R, RTN2, DKK1, PDZD4, NEK10, EGFL7, CTSC, OR10A4, CAV1, PHF21B, SH2D5, SERPINE1, ZDHHC1,
RAC2, CLDN11, SLC46A3, TEP1, ZCCHC2, SH2D3C, LYPLAL1, FOXL1, GNA15, MROH9, GIMAP5, VAMP5, RHOBTB2, ABCA3, KIF3C, SELENOW, PKIG, RAB27B, FRMD3, ATP8B3, MOK, TNFRSF10C, PIK3CG, LRRC8C, HHEX,
PLA2G4A, ETS1, CEND1, IFI6, DRP2, MSRA, RHOJ, EIF3B, SYT12, SPOCD1, DENND3, IL11, CFAP298-TCP10L, MMP1, TTC9B, LIMD2, DDX60L, CCM2L, ANTXR2, RASGRP3, MDFIC, MAPKBP1, NLRP3, ANKRD36C, GIMAP1-GIMAP5,
FERMT1, SLC9A1, ABR, PCDHB16, SOAT1, RMDN1, SYNGAP1, MRPS27, SLC9A7, SP140, TMEM88, MAP1B, RHOBTB1, TMEM171, TPM3, ERN1, PTPN12, NANOS3, ISG15, TRIM64B, TMEM220, PREX1, ARHGAP4, CCDC68, ADH7,
LYL1, CBFB, HPX, PLK3, TYW1B, UBASH3B, H4C15, NYAP1, ODAD2, FGF14, CELSR3, ANKRD30BL, HYCC1, RUSC2, ANPEP, PLEK2, NOG, DPYD, NLRP1, MCIDAS, ANXA10, CACNA2D1, KLHL21, DOCK10, FYB1,
BCL6B, RAD21L1, GLI3, PLCD4, DENND5A, EOGT, VN1R5, SH3TC2, ITPRIP, HTR1D, CALCR, CD163L1, PSCA, KCNN4, PRR29, TACC1, MEF2C, RASIP1, KIAA1549L, HIC1, IL31RA, PPP1R16B, HSD17B1, GCLM, CGREF1,
PLAT, SH2B3, CCDC136, SEC14L3, PXDN, PINX1, ACSM4, CDH5, RALGAPA2, FOSL1, STAB1, MMP16, SYNJ2, ADAM22, TNFSF18, MMRN1, SLC43A1, CPNE7, SACS, SHANK1, TGM2, KCTD17, HEY1, POM121C, SRGN,
RNASEH1, GABRA6, TYRP1, CD69, AKAP4, ZEB2, COL8A1

Down-regulated or lower (780):
A4GALT, ABCD1, ABHD8, ABLIM1, ACKR2, ACKR3, ACSM1, ACSS1, ACTN1, ADAM19, ADAMTS15, ADAP1, ADCY9, ADGRL1, ADRA2B, AFAP1L2, AFDN, AJUBA, ALDH1A1, ALDH3B2, ALDH6A1, ALPL, ALS2CL, AMN, AMOT,
AMOTL1, ANKRD2, ANKRD33B, ANKS6, ANOS1, ANTXR1, ANXA6, APOBEC3B, AQP2, ARHGAP8, ARHGEF10L, ARHGEF16, ARHGEF17, ARHGEF35, ARHGEF5, ARMCX2, ASPG, ASPH, ASRGL1, ASS1, ATOH8, ATP2B4, AXIN2, B3GNT3, B3GNT7,
B4GALNT4, B4GALT1, BACH2, BAIAP2, BAMBI, BANK1, BBOX1, BCAM, BCR, BEX2, BEX4, BEX5, BICC1, BICDL2, BLACAT1, BMF, BRME1, BSPRY, BTC, BUB1B-PAK6, C10orf95, C1D, C1QL4, C3orf52, CABLES1,
CACNA2D3, CADM4, CADPS, CAMSAP3, CAPN13, CAPN9, CARMIL1, CASTOR1, CCDC120, CCDC187, CCDC33, CCDC51, CCDC6, CCDC8, CCL2, CCN2, CCN3, CCNA1, CD24, CD74, CD83, CDC42BPG, CDC50B, CDH15, CDH6,
CDK16, CDKN2A, CDKN2B, CEBPA, CELSR2, CEP15, CERS4, CGN, CHEK2, CHGA, CHPF, CHST11, CHST15, CHST2, CKB, CKMT1A, CKMT1B, CLCN4, CLDN10, CLDN23, CLDN3, CLDN4, CLDN9, CLIC3, CLIC5,
CLU, CNKSR1, COL18A1, COL1A1, COL26A1, COL4A1, COL4A2, COL6A1, COL6A2, COL9A2, COMT, CPAMD8, CRABP2, CRB3, CREG1, CRYZL2P-SEC16B, CSPG5, CSRNP3, CTAGE8, CTPS2, CTSV, CTTNBP2, CUEDC1, CXCL12, CXCL16,
CXXC5, CYB561, CYBA, CYFIP2, CYP1B1, CYP4X1, CYRIA, CYTH3, DAGLA, DAPK1, DCAF11, DDR1, DENND1C, DENND2D, DEPTOR, DERL3, DGCR2, DHCR24, DHCR7, DLX3, DLX4, DLX5, DLX6, DMBX1, DMRT3,
DMTN, DNAJC15, DSG2, DSPP, DTX1, DTX3, DUSP9, DVL3, DYRK2, ECHDC3, EFNB2, EGFL6, EGLN3, EHD3, EIF4E3, ELF3, EMC10, EMID1, EMX2, ENPP4, ENPP5, ENTREP2, EPB41L1, EPB41L4A, EPB41L4B,
EPCAM, EPHA1, EPPK1, EPS8L1, EPS8L2, ERBB2, ERBB3, ERMP1, ERP27, ESPN, ESR1, ESRP1, ESRP2, ESRRB, EVI5L, EVL, EYA4, F3, FA2H, FAAH2, FAM117A, FAM20C, FAM24B, FARP1, FASN,
FAT2, FBLN1, FBLN2, FBN3, FBXO2, FBXO44, FGD3, FGF18, FGFR2, FGFR3, FHDC1, FHIP1A, FIGN, FKBP4, FLRT3, FNDC1, FNDC10, FOLR2, FOXI3, FOXJ1, FOXN3, FOXQ1, FREM1, FSTL1, FUT3,
FUT8, FZD6, FZD8, FZD9, FZR1, GADD45G, GALNT12, GALNT14, GALNT18, GAS1, GBP1, GCHFR, GCSAM, GDA, GJB3, GJD3, GLDC, GLI2, GLRB, GLUL, GPC1, GPC4, GPNMB, GPR143, GPR27,
GPR39, GPRC5C, GPX7, GRAMD2B, GRB7, GRHL2, GSTM3, GYG2, H1-1, H1-3, H2BC14, H3C7, HAPLN3, HDAC11, HECTD1, HEPHL1, HGH1, HID1, HLA-B, HLA-DMB, HM13, HMGB3, HMGN3, HOOK1, HOOK2,
HPD, HR, HS3ST6, HSPA1B, HSPA2, HTRA1, ID4, IDO1, IFI30, IFNLR1, IGF2R, IGFBP2, IGFBP3, IGFBP5, IGSF3, IGSF8, IGSF9, IKZF2, IL12A, IL15RA, IL1R1, IL36R, INA, INAVA, INHA,
INHBB, IRF8, IRX3, ISM1, ISM2, ITGB6, JAG1, JAG2, JDP2, JPH1, JUP, KAZN, KBTBD11, KCNA5, KCNG3, KCNH3, KCNK1, KCNK15, KCNK5, KCTD1, KDF1, KIAA1217, KIF12, KIF26A, KIF26B,
KLC3, KLHDC7A, KLHL13, KLHL14, KLK8, KLRG2, KRT17, KRT19, KRT7, KRT8, KRT86, L1CAM, LAD1, LAMB3, LAMC2, LAPTM4B, LARGE2, LCN2, LGALS3, LGALS3BP, LGR4, LGR5, LHX6, LIMCH1, LITAF,
LLGL2, LMBR1, LMTK3, LRATD2, LRCH2, LRFN1, LRIG1, LRP5, LRRC10B, LRRC45, LRRC61, LSR, LTBP3, LTC4S, LY75-CD302, LYPD6, LYPD6B, LZTS2, LZTS3, MACC1, MAGEH1, MAL2, MAML2, MAP10, MAP3K21,
MAP3K9, MAP7, MCF2L, MEGF6, MEOX1, MESP1, MEST, MGMT, MID1IP1, MID2, MISP, MKX, MLEC, MMAB, MMACHC, MMP15, MOCS1, MPP3, MRTFB, MSLN, MST1R, MT1F, MTARC2, MTSS2, MUC1,
MVK, MXRA5, MYCL, MYCN, MYH10, MYH14, MYO18A, MYO1D, MYO3B, MYO5B, MYO5C, NAPRT, NDRG1, NECTIN3, NECTIN4, NEDD9, NEK6, NEURL1B, NFIX, NIBAN2, NKX1-2, NKX2-8, NME1-NME2, NOTCH3, NOTUM,
NOXA1, NPC2, NPTXR, NR2F6, NTF3, NTN4, NUAK2, NUP210, NXPH4, OBSCN, OBSL1, OGDHL, OLFML3, OR2A7, OSBPL10, OVOL1, OVOL2, P2RY2, PACS2, PALM3, PAOX, PARD3B, PARD6B, PARVA, PATJ,
PAX8, PAX9, PBX1, PCDHB16, PCNX2, PCSK1N, PDE6B, PDE9A, PDGFC, PDGFD, PDK4, PDPN, PDZD2, PEG10, PELI2, PEX6, PFKFB2, PICK1, PIK3R2, PKP2, PKP3, PLA2G3, PLAAT1, PLAC9, PLAGL1,
PLCG2, PLEKHG1, PLEKHG3, PLEKHG4, PLEKHG6, PLXNB1, PLXNB2, PNMA3, PNMA6A, PNPLA3, PODXL2, POTEE, PPFIBP1, PPL, PPM1H, PPP1R13L, PPP1R14A, PPP1R14C, PPP1R26, PRAG1, PRAME, PRG2, PRIMA1, PRKAA2, PRKCQ,
PRKCZ, PRKX, PRNP, PROM1, PRPH2, PRR15, PRR36, PRR5, PRSS12, PRSS2, PRSS22, PRSS58, PRSS8, PTCH1, PTGER2, PTGFRN, PTGS1, PTH2R, PTK7, PTPMT1, PTPN13, PTPN6, PTPRG, PWWP2B, PXDN,
QPRT, RAB11FIP4, RAB17, RAB20, RAB25, RAI2, RAP1GAP, RASAL1, RASEF, RASGEF1A, RBBP8NL, RBM47, RDM1, REP15, RFNG, RHOB, RHOD, RHOF, RHOV, RIBC2, RIMS4, RIPK4, RNF144A, RNF150, RNF157,
RNF180, RNF208, RNF43, RPS6KA2, RSPO4, RTN4R, RXRA, S100A14, S100A4, SACK1H, SCARA3, SCD, SCEL, SCML1, SCN4B, SCNN1A, SDC1, SDC2, SDHAF3, SDK1, SEMA3B, SEMA4A, SEMA4D, SEPTIN3, SERINC2,
SERPINA1, SERTAD4, SERTM1, SETBP1, SFRP1, SGIP1, SH3BP2, SH3BP4, SH3GL3, SHANK2, SHROOM2, SHROOM3, SHROOM4, SHTN1, SIPA1L2, SIX2, SLC16A8, SLC1A3, SLC22A15, SLC22A23, SLC22A31, SLC25A1, SLC25A27, SLC25A4, SLC25A46,
SLC29A2, SLC2A12, SLC34A2, SLC37A1, SLC40A1, SLC44A2, SLC4A3, SLC6A12, SLC6A9, SLCO3A1, SLIT2, SLPI, SMAD7, SMARCA4, SMIM1, SMIM10L2B, SMIM22, SNTB1, SOD3, SORBS2, SORCS2, SORT1, SOWAHB, SOX17, SOX8,
SOX9, SPART, SPINT1, SPINT2, SPNS1, SPON1, SPSB4, ST14, STARD10, STARD4, STON2, STOX2, STXBP2, SUSD3, SYK, SYNDIG1L, SYNE2, SYT13, SYT7, TACSTD2, TC2N, TCEA2, TCF15, TCF7L1, TEAD3,
TENT5A, TENT5B, TET1, TET3, TFAP2A, TFAP2C, TFPI2, TGFBR2, TGM7, THBS1, TIAM1, TIMP3, TINAGL1, TIRAP, TJP3, TLE1, TLN2, TM7SF2, TMC6, TMEM125, TMEM139, TMEM184B, TMEM198, TMEM216, TMEM37,
TMEM47, TMEM63C, TMEM9, TMIE, TMOD1, TMPRSS13, TMPRSS2, TMPRSS3, TMPRSS4, TMTC1, TNF, TNFAIP2, TNFRSF21, TOX, TP53I11, TP73, TPCN1, TPRN, TRIB2, TRIL, TRIM2, TRIOBP, TRPV4, TSC22D3, TSNARE1,
TSPAN12, TSPAN13, TSPAN2, TSTD1, TTC7A, TTC9, TUB, TUBA4A, TUBB2B, TUBG2, TULP4, UCHL1, UCP2, UPK3B, VAMP8, VANGL2, VASN, VEGFB, VGLL1, VTCN1, WFDC2, WHRN, WNK2, WNK3, WNT5A,
WNT7A, WNT7B, XK, YBX2, YPEL3, YPEL4, ZBED2, ZBTB12, ZBTB42, ZBTB7B, ZCCHC24, ZDHHC19, ZFP28, ZHX2, ZMYND15, ZNF185, ZNF22, ZNF354C, ZNF488, ZNF503, ZNF512B, ZNF608, ZNF629, ZNF704, ZNF71,
ZNF717, ZNF853, ZNF860, ZNF879, ZSCAN18
